# BRD-A20697603_T8902_MCF7_24.0_h_10.0_um

Organism: Homo sapiens
Source: Harmonizome dataset LINCS L1000 CMAP Signatures of Differentially Expressed Genes for Small Molecules
Set type: small molecule perturbation
Association: gene-small molecule associations by differential expression of gene following small molecule perturbation
Measurement: gene expression by L1000 assay

Increased expression (120):
CYP1B1, SRGN, HBD, YPEL5, MCL1, PRTN3, DEFA4, CLEC3B, SQSTM1, CHI3L1, SMIM7, WARS1, CLC, HERPUD1, HSPA1A, CCL5, HOXA5, GPRC5A, IFRD1, HSPA5, FZD10, HOMER3, PPP1R15A, ZNF91, TMEM158,
KDM3A, MLLT11, MPO, HSPA6, SLC16A1, AZU1, FOSL1, DDIT3, IL13RA2, ANXA1, PLIN2, SNAI2, VEGFA, PERP, DDIT4, HLA-B, ATF3, IER5, GCLM, JAG1, DNAJB9, HSP90AB1, HBEGF, ME1, DNAJC3,
GEM, PTN, CD163, MIR22HG, PDIA6, ELANE, SEL1L3, CLIC5, SAT1, STX1A, COL6A2, MMP7, NIBAN1, CTSL, DUSP5, KLF4, CEMIP, RIOK3, SCPEP1, CA1, HMOX1, LAMP1, MSX1, LARP6, RGCC,
ADM, APPBP2, TRDV3, MS4A3, POPDC3, GADD45A, WT1, P4HA2, F2RL1, ADGRL2, ARHGEF2, NUCB2, HSPA13, GABARAPL1, SST, AQP3, PRG2, ABHD4, TXNRD1, TXNL4B, S100P, ANKRD11, HBB, KCTD5, TRD,
BTG3, S100A8, DNAJB1, FTH1, XIST, NTRK2, 1060P11.3, ADAM17, CBR3, SLC7A11, TDP2, HSP90B1, GLRX, SGK1, HMGCS1, DUSP1, YES1, CREB3L2, EPAS1, MAP1LC3B

Decreased expression (201):
ABCD3, ABLIM1, ACACB, ACAT1, ADIRF, AGR2, AK4, AKR7A2, AKR7A3, AMDHD2, ANP32A, ANXA9, ARF6, ARHGDIB, ASF1B, ATP5F1D, AURKA, BDH1, BIRC5, BST2, BUB1, CA12, CARHSP1, CBR4, CCDC85B,
CCNA2, CCNB2, CD24, CDC20, CDC25B, CDC42, CDK1, CDK4, CDKN3, CENPA, CENPM, CIRBP, COL18A1, CRIP2, CTSH, DAG1, DCPH1, DCXR, DDB2, DDX3Y, DHFR, DLGAP5, DMAC2L, DNAJC12, DNPH1,
DPYSL2, EIF1AY, EIF5A, ESR1, ESRP2, ETFB, EVL, F12, FANCI, FASN, FBP1, FLNB, GALNT6, GATA3, GATD3, GCAT, GINS1, GINS2, GJA1, GNB1, GSTM3, GTF2H5, GTSE1, H1-0, H2AC25,
H4C3, HADH, HAUS4, HLA-DPB1, HLTF, HMG20B, HMMR, HSPG2, IGF1R, IGFBP4, IMPDH2, ITPK1, JPT1, KDM4B, KIF20A, LAGE3, LGALS3BP, LIG1, LRBA, LTBP3, LY6E, MAD2L1, METRN, MGMT, MINDY1,
MKI67, MLPH, MREG, MRPL12, MTHFD1, MXRA7, MYB, MYBL2, NAT1, NBN, NDUFA3, NDUFAF3, NFIB, NHERF1, NHP2, NIPSNAP1, NME1, NME4, NPY1R, NUDT1, NUP210, OLFM1, OXLD1, PAFAH1B3, PAICS,
PAN2, PBK, PCLAF, PCNA, PFKFB3, PFKL, PLAAT3, PLIN1, PLK1, PNKP, POLE2, POLR2L, PRC1, PRIM1, PRKAR2B, PRR7, PRSS23, PTMA, PTTG1, PXMP2, PYCARD, RAB31, RARRES2, RBM47, RFC2,
RGS5, RNASEH2A, RPA3, RUVBL2, SELENOW, SEPTIN9, SKIC8, SLC25A10, SLC27A5, SLC37A4, SLC39A6, SMARCD2, SNRNP25, SORL1, SOX4, SPARC, SPDEF, SREBF1, SRM, STMN1, SUCLG2, SUV39H1, SYNGR2, SYT1, TACC3,
TBC1D16, TBC1D9, TBL1X, TFAP2B, TFF1, TFPI2, TGFBR2, THBS1, TIMM13, TK1, TM7SF2, TMEM106C, TMT1A, TOP2A, TP53, TPGS2, TPM1, TRIOBP, TSPAN4, TUBA1A, TUBG1, UBE2C, UBE2S, UQCR10, VCAN,
ZNF185
